Organism: Mus musculus (genes given as human orthologs)
Source: Harmonizome dataset GEO Signatures of Differentially Expressed Genes for Transcription Factor Perturbations
Set type: transcription factor perturbation
Association: gene-transcription factor associations by differential expression of gene following perturbation of transcription factor
Measurement: gene expression by microarray

Increased expression (125):
EFHC2, SEMA3A, TGM6, HOXC8, PRRX1, SEMA3G, CD53, OR11H4, TMEM214, ERAP1, AKR1C3, FGF2, SYT2, SH3KBP1, LY86, NCMAP, PCDH19, MIA2, GREM2, KLHL15, GALC, CAPN12, NEDD9, RNASEL, TBX15,
H4C8, ORAI2, TNFAIP2, BMAL2, OR51B2, SPATA21, ECRG4, POU3F3, EREG, ACHE, MASP1, SCT, THEM4, ADD2, CIB3, CPLX2, TIMP2, PCDH7, NNMT, THBD, SORBS1, CA4, CCDC9, BGN, AMBP,
ADI1, ACTG2, SP110, HOXB6, CCDC88B, HOATZ, CYB5D2, SNORD123, MAGEA4, RRAD, CYP2C18, PTGS2, IFI27L1, SP100, LCE1F, IDUA, CLINT1, LYZL4, RFTN2, GPR149, MYL12B, LOX, ALCAM, DCN, SLC35A5,
ACTN2, RAB8A, ENPP2, TNFRSF14, CDH11, STK25, VCAM1, MCUB, TWIST2, INMT, ZWINT, HAS2, TIMP3, SLIT3, COL1A2, HNRNPL, GREM1, MAB21L1, IFI44L, FAM149A, SLC5A12, CCDC80, ERICH6, SNTG1, IQCF5,
INHBA, CAVIN2, MEG3, KIAA0040, NRP1, RASSF4, AGR2, SULT1C2, SERPINF1, FXYD5, USP47, AHRR, NES, DCLK1, FST, GHR, CAVIN3, PDZD9, SMYD1, SET, LRRK2, PSD, VAMP5, GPR176, S1PR1

Decreased expression (177):
SIRPB1, MINAR1, MPTX1, RASA4, SYNJ2, SPTSSB, ZSCAN5B, ADAMTS10, SEZ6L, ASXL2, MYOG, SLC2A5, SLC13A3, VPS13C, KLHL5, PARP6, ARHGAP10, KCNC2, CITED4, PPP2R2C, KCNK13, COL4A4, BTBD7, CYP21A2, ADAT3,
SH3TC1, KYAT1, TIA1, C2CD5, TMPRSS11E, RNFT2, OTUB2, GBA2, SP4, SLC12A8, CDK13, TMEM232, NCR1, GIMAP6, RNF151, SLA, FGGY, ACY3, OPTN, GALNT6, GMEB1, TLN2, GPR15, CAGE1, SLC45A1,
UBQLN2, ITSN1, ZNF443, MTCL2, ARHGAP9, MYO1H, FDFT1, ACSL1, CXorf65, OBP2A, CEP128, MUC4, HTRA3, HSPA9, PGAP2, PRTN3, MICALL2, NRXN3, RRS1, GULOP, CDYL2, HJV, PCDHB12, SPRED1, POC1B,
EPHB2, OPRM1, ATOH7, ZSCAN20, JRK, CD3D, MYH6, CHRM4, WNT10A, SERPINF2, SEPTIN1, XRN2, GPRC6A, AMDHD1, MAP1A, ZBTB3, KCNJ14, DEFB1, TENT5B, APC2, DGKG, HAGHL, SEH1L, CHAC1, TRIM17,
CDH10, LRRC4C, SUFU, ANK2, CD180, ACSL6, ODAD3, MID1, MNT, TXNL1, RPS23, SSU72, KCNJ6, HTR7, PSMC2, APOB, ENAM, FOXF2, MS4A13, PGA5, PLXNA3, TTC21A, DCC, PCTP, TADA1,
NCAN, PRAP1, TFAP2D, ANAPC16, PITPNC1, IDNK, SDK2, TMEM106B, MEGF6, AGA, NXF3, CHST11, MSRB3, PDE4B, HOXD9, CHIA, OTC, PLA2G4A, MGP, S1PR3, OAF, ZNF25, ENPP1, ADAMTS4, FAM114A1,
PDLIM4, UMODL1, TFPI2, NMRK1, LRRIQ4, CYP11B1, NPAS1, MBOAT7, COL12A1, NFIX, VASN, RBMS3, POLD4, CCDC191, CD44, SMPD3, P4HA3, MXRA7, FOXS1, ZNF503, TSPO, SRCIN1, MPDZ, HTATIP2, TBK1,
RGS16, ACSS2

Set: klf5_18983969_embryonic_stem_cell_lof_mouse_gpl1261_gds3509
Study: GDS3509
Link: http://www.ncbi.nlm.nih.gov/geo/query/acc.cgi?acc=GDS3509
